# Ivermectin_NCI-H2347

Organism: Homo sapiens
Source: Harmonizome dataset Tahoe Therapeutics Tahoe 100M Perturbation Atlas
Set type: drug perturbation
Association: gene-drug perturbation associations by differential expression of gene following drug perturbation
Measurement: gene expression by RNA-seq

Ivermectin perturbation in NCI-H2347 cell line (Tahoe Therapeutics)

Increased expression (100):
- FN1 (fibronectin 1)
- HSPA5 (heat shock protein family A (Hsp70) member 5)
- HSP90B1 (heat shock protein 90 beta family member 1)
- NAMPT (nicotinamide phosphoribosyltransferase)
- ASPH (aspartate beta-hydroxylase)
- TSC22D2 (TSC22 domain family member 2)
- NPM1 (nucleophosmin 1)
- RNF145 (ring finger protein 145)
- FNDC3B (fibronectin type III domain containing 3B)
- CCNL1 (cyclin L1)
- NDRG1 (N-myc downstream regulated 1)
- ERO1A (endoplasmic reticulum oxidoreductase 1 alpha)
- MARCHF6 (membrane associated ring-CH-type finger 6)
- MAL2 (mal, T cell differentiation protein 2)
- TFG (trafficking from ER to golgi regulator)
- PABPC1 (poly(A) binding protein cytoplasmic 1)
- HSP90AB1 (heat shock protein 90 alpha family class B member 1)
- FXR1 (FMR1 autosomal homolog 1)
- FAM13A (family with sequence similarity 13 member A)
- ELL2 (elongation factor for RNA polymerase II 2)
- DHX15 (DEAH-box helicase 15)
- HNRNPA1 (heterogeneous nuclear ribonucleoprotein A1)
- KMT2E (lysine methyltransferase 2E (inactive))
- CTNNB1 (catenin beta 1)
- UBA6 (ubiquitin like modifier activating enzyme 6)
- ZNF292 (zinc finger protein 292)
- SREK1 (splicing regulatory glutamic acid and lysine rich protein 1)
- MATR3 (matrin 3)
- RBM39 (RNA binding motif protein 39)
- DYRK1A (dual specificity tyrosine phosphorylation regulated kinase 1A)
- DHX9 (DExH-box helicase 9)
- BHLHE40 (basic helix-loop-helix family member e40)
- MAP4K5 (mitogen-activated protein kinase kinase kinase kinase 5)
- NUP58 (nucleoporin 58)
- DSCAM (DS cell adhesion molecule)
- RBPJ (recombination signal binding protein for immunoglobulin kappa J region)
- HMGB2 (high mobility group box 2)
- ADAM9 (ADAM metallopeptidase domain 9)
- TBL1XR1 (TBL1X/Y related 1)
- MSMO1 (methylsterol monooxygenase 1)
- MYH9 (myosin heavy chain 9)
- RLF (RLF zinc finger)
- NCKAP1 (NCK associated protein 1)
- TRIO (trio Rho guanine nucleotide exchange factor)
- USP3 (ubiquitin specific peptidase 3)
- PAPOLA (poly(A) polymerase alpha)
- HSPA8 (heat shock protein family A (Hsp70) member 8)
- GARS1 (glycyl-tRNA synthetase 1)
- HIF1A (hypoxia inducible factor 1 subunit alpha)
- CDC73 (cell division cycle 73)
- PPP2R2A (protein phosphatase 2 regulatory subunit Balpha)
- ANXA5 (annexin A5)
- ITGB1 (integrin subunit beta 1)
- SMG7 (SMG7 nonsense mediated mRNA decay factor)
- EEF2 (eukaryotic translation elongation factor 2)
- QKI (QKI, KH domain containing RNA binding)
- RYBP (RING1 and YY1 binding protein)
- YTHDC1 (YTH N6-methyladenosine RNA binding protein C1)
- PTK2 (protein tyrosine kinase 2)
- NFKBIZ (NFKB inhibitor zeta)
- SPAG9 (sperm associated antigen 9)
- ATP13A3 (ATPase 13A3)
- DCBLD2 (discoidin, CUB and LCCL domain containing 2)
- KDM3A (lysine demethylase 3A)
- APP (amyloid beta precursor protein)
- SLMAP (sarcolemma associated protein)
- RHEB (Ras homolog, mTORC1 binding)
- CD46 (CD46 molecule)
- WAC (WW domain containing adaptor with coiled-coil)
- PEG10 (paternally expressed 10)
- EPS8 (EGFR pathway substrate 8, signaling adaptor)
- UBR5 (ubiquitin protein ligase E3 component n-recognin 5)
- ARRDC3 (arrestin domain containing 3)
- KDM6A (lysine demethylase 6A)
- LUC7L3 (LUC7 like 3 pre-mRNA splicing factor)
- PCBP2 (poly(rC) binding protein 2)
- AZIN1 (antizyme inhibitor 1)
- MIER1 (MIER1 transcriptional regulator)
- ECT2 (epithelial cell transforming 2)
- NPTN (neuroplastin)
- PSMD14 (proteasome 26S subunit, non-ATPase 14)
- TAF1D (TATA-box binding protein associated factor, RNA polymerase I subunit D)
- RAD21 (RAD21 cohesin complex component)
- ZFAND3 (zinc finger AN1-type containing 3)
- CHD1 (chromodomain helicase DNA binding protein 1)
- SEC23A (SEC23 homolog A, COPII component)
- CDK17 (cyclin dependent kinase 17)
- RYK (receptor like tyrosine kinase)
- RTN4 (reticulon 4)
- PTP4A2 (protein tyrosine phosphatase 4A2)
- UBE2D3 (ubiquitin conjugating enzyme E2 D3)
- HNRNPA2B1 (heterogeneous nuclear ribonucleoprotein A2/B1)
- TOP2B (DNA topoisomerase II beta)
- MSN (moesin)
- HNRNPDL (heterogeneous nuclear ribonucleoprotein D like)
- PUM1 (pumilio RNA binding family member 1)
- SSBP2 (single stranded DNA binding protein 2)
- RBM33 (RNA binding motif protein 33)
- LRRFIP2 (LRR binding FLII interacting protein 2)
- G2E3 (G2/M-phase specific E3 ubiquitin protein ligase)

Decreased expression (100):
GAPDH FTL TMSB10 ITGA2 ACTG1 IFI27 PTMA FBXO32 RPL35A LPP RPLP1 IFI6 TPT1 SAMD4A PARP14 EXT1 S100A6 CSTB ISG15 RPL34 IFITM3 S100A10 SOX4 TMSB4X LIMCH1
RPS8 LAMB3 IFI16 EIF1 TPM4 EFNA5 ZSWIM6 HLA-B IGFBP3 RPLP2 IFITM1 RPL8 HLA-A GOLGB1 S100A9 RPS19 RPS29 RAB11FIP1 RNF213 MDK MX2 RPS13 MYO1E RPL12 CCND1
KRT7 RPL23 TM4SF1 ZBTB20 HSP90AA1 RACK1 AHNAK WSB1 SQSTM1 RPL37 VIM DDX60 RPS14 RPS6 ARHGEF3 MAP3K13 RPL9 RPS23 HSPB1 RPL19 VCL RPL37A COXFA4L3 ARHGAP5 STAT1
MT2A EIF2AK2 RPS25 LY6E KRT19 RAI14 ETV6 RPS27 PLSCR1 RPL31 MAP1B RPL32 LMO7 RPS21 UBE2H INPP4B BASP1 UBC POTEF SP100 RPS27A RPS17 FNIP1 MAML2 RBM47
